Organism: Mus musculus
Source: Enrichr library RNAseq Automatic GEO Signatures Mouse
Set type: genes differentially expressed between conditions of a GEO RNA-seq study

Up-regulated or higher (250):
Abhd6, AC182748.3, Ackr2, Acsm5, Adamtsl2, Adamtsl5, Adig, Adra1b, Afg3l2, Ak4, Akap17b, Akr1b8, Alas1, Alpk2, Alpl, Amot, Amy1, Angptl4, Ankrd23, Ankrd40, Ankrd45, Ano5, Anxa1, Aplp2, Apmap,
Arhgap26, Arhgap35, Arl2bp, Atxn2, Axl, B3galnt2, BC004004, BC048679, Bend5, Bgn, Bltp3a, C1qb, Camk2b, Capg, Capn3, Casq1, Cat, Ccdc9b, Ccl6, Ccr5, Cd72, Cfb, Chac2, Chn2, Chrna2,
Cidea, Cilp, Clasp1, Clec16a, Clpb, Cmklr1, Col14a1, Col27a1, Colec12, Comt, Creg1, Crhr2, Crybb1, Cyb5b, Cygb, Dag1, Dapk2, Dbh, Dbn1, Dcakd, Dct, Dctn6, Dcun1d2, Deptor, Dexi,
Dhdds, Dhx32, Dpt, Dysf, Edn3, Egln3, Emp1, Enpp1, Entpd5, Erc1, Ets2, Fabp3, Fads1, Fads3, Fam131a, Fam53b, Fcrl2, Fez2, Fgf16, Fgf2, Fhip1a, Fhl1, Fmod, Folr2, Frzb,
Fstl1, Fundc1, Fxyd6, Fzd1, Gab2, Gabra3, Galm, Gas7, Glrx, Gm8203, Gpd1, Grb10, Grk5, Gsta1, Hcn4, Hilpda, Hmgcs2, Homer2, Hsd17b11, Hsd17b4, Hsdl2, Hspa1l, Hspb6, Hspb8, Igfbp5,
Igsf1, Il17re, Islr, Itgb6, Itih5, Kcnj14, Kcnk1, Klhdc7a, Klhl8, Kpna6, Krt222, Lage3, Lbh, Lgals1, Lgi1, Lmnb2, Lpin1, Lrrc20, Lrrn2, Lum, Lynx1, Lypd6, Lysmd4, Lyve1, Mapk10,
Mapre3, Masp1, Mcfd2, Mfap4, Mfap5, Mgll, Mgp, Mlec, Mllt11, Mmp3, Mrc1, Mrip-ps, Mttp, Mtus1, Myl1, Myo5b, Myof, Myot, Nacc2, Ncf1, Nfe2l1, Nip7, Nkain1, Arc, Nqo1,
Ogfod1, Oplah, Oxnad1, P2ry2, Pak6, Paqr9, Parp3, Parvb, Pde11a, Pde4a, Pdgfrl, Pex11a, Pex19, Phyhip, Plbd1, Plce1, Plcg2, Plin2, Pm20d1, Polq, Postn, Ppm1a, Ppp1r3d, Prelid3b, Prickle2,
Prnp, Prune2, Ptpn11, Ptpn3, Rab15, Rap1gap2, Rasd1, Rasl10a, Rassf3, Rassf9, Rcan1, Rcan2, Ryr1, Ryr3, Sardh, Scn1b, Scn4a, Scn4b, Serpine1, Sh3bgr, Skap2, Slc10a3, Slc17a7, Slc25a20, Slc39a1,
Slco3a1, Sod3, Sstr3, Stk38l, Stom, Sulf1, Syn2, Synpo2, Me1, Tfrc, Tgfbi, Thbs1, Tmem150c, Tnfrsf1b, Trim16, Trim67, Trp53inp2, Tspan9, Tuba8, Tubb4b, Ube2v1, Vwa8, Wdfy4, Wnt5a, Xirp2

Down-regulated or lower (250):
Adamts6 Gclm Aldh6a1 Zfyve21 Jak1 Zfand4 Tceal8 Tbc1d17 Cd247 C7 Eif4ebp1 Pde7a Erdr1x Lvrn Tubb6 Pitpnc1 Rilp Slc38a1 Wdr45 Col6a6 Stat1 Cnmd Sik3 Pfkfb2 Ypel3
Ppargc1a Adat1 Tmem106b Slc25a33 Corin Osbpl3 Uhmk1 Mylk3 Plxnb3 Gm4202 Sfn Spata2 Pigm Hcn2 Syvn1 Nipbl Ncapd3 Tfpi Cyb5r2 Dusp18 Lrrc4b Dmxl2 Cln6 Kdm7a Intu
Abhd2 Gbp6 Ung Pde3b Stard13 Noct Zbtb6 Gvin4 Slf2 Ythdc1 Slc38a7 Amdhd2 Dennd6a Adcy6 Hs3st3b1 Hbp1 Zfp800 Arid5a Cth Egflam Rbpms2 Nr4a1 Adhfe1 Noa1 Insr
Zfp868 Zbtb26 Chac1 Spns1 Lrrc61 Nnt Igf1r Ftl1 Slc16a7 Ankzf1 Mbd6 Cdkl1 Atp1a2 Hsd11b1 Gimap8 Btg2 Tcp11l2 Plcl1 Ppfibp2 Klf15 Dcp1a Pex12 Pdp2 Utp20 Rasl2-9
Adamtsl4 Acad9 Rab27a Ezh1 Stag2 Ccni Arid4b Flcn Pde1c Mpv17 Slc7a1 Zfp281 Isyna1 Bcl2 Mpdu1 Mau2 Prodh Mblac2 Mllt10 Akt2 Cldn12 Cnksr3 Pik3ip1 Gcat Sgo2a
Tob2 Mcm4 Rasd2 Klf9 Zfp758 Dzank1 Top2b Rbm4b Mtcp1 Atg14 Ppat Naglu Plcd3 GM21897 Pnpla7 Utp25 Emilin2 Spsb1 Rad1 Rbm39 Ccl11 Lmtk2 Ehd4 Bckdhb Miip
Retreg1 Nxpe3 Crbn Slfn8 Cobll1 Kcnip2 Ndrg4 Mrpl39 Ints7 Dnajb5 Myom2 Abracl Rasa2 Slc2a1 Gigyf1 Penk Tmem164 Nfkb2 Tnip3 Zfand5 Tmem71 Zfp740 Twf2 Ift81 Fnip2
Ano10 Ppm1e Wnk4 Spty2d1 Dpp4 Cep128 Klhl24 Klhl33 Dhx15 Shld1 Gabarapl1 Cpsf6 Slc6a17 Lpl Gtf2b Asxl2 Ntn1 Cenpf Gnmt Dusp11 Rit1 Inmt Hps4 Ugcg Tent5a
Naip6 Cish Sesn1 Bach1 Mtmr14 Nme4 Eno3 Dpysl4 Clcn6 Kyat3 Serpinb6b Rsbn1 Acss1 Plag1 Chmp1b2 Dynlt1c Tnnt1 Cdk5r1 Cyp1a1 Ahrr Leprotl1 Xpnpep2 Acta2 Ubxn10 Pcdhga4 Phlda1
Ccng2 Ccbe1 Abtb3 Cdkn1b Pim3 Ing1 Myh7b Klhl38 Frmd5 Ccn2 Tnrc6c Cpne1 Ttll1 Glul Tet3 Flt3l Lrrc10 Gpr157 Pnrc1 Klhl13 Irs2 Stum Mcl1 Clcf1

Gene set: Melanocortin Causes Dilated Cardiomyopathy GSE98439 1
Study: GSE98439
